Gene set: BRD-K97445906
Species: Homo sapiens
Database: Harmonizome dataset LINCS L1000 CMAP Chemical Perturbation Consensus Signatures
Set type: small molecule perturbation
Association: gene-small molecule associations by differential expression of gene following small molecule perturbation
Measurement: gene expression by L1000 assay

Increased expression (384):
TAT, PTGES3, DGKE, ZNF492, ZNF571, PHKA1, ZNF675, SEC14L1P1, ZSCAN9, CEP97, ZBTB3, MINAR1, SEMG1, LRRTM4, RBM6, NR2C2, SLC16A2, N4BP2L2, ZNF214, PTPN13, ADAM7, ZNF227, CD4, NONO, DDX17,
TAS2R8, FGF12, EDDM3B, GLOD4, ALDH3B2, ZNF41, LINC01278, ZKSCAN8, PTPRF, RPS6KA6, AFF4, TMEM147-AS1, MGAM, UBE2G1, HRH4, RARS2, STARD5, ZNF674, MPL, PTPRK, ZNF471, ZNF480, CYP39A1, ANKH, MAGIX,
SPECC1L, MCHR1, HNRNPH1, GYS2, GPX5, ZNF235, SNX16, RASA1, IFNA5, MCF2L2, ARHGAP25, ZNF10, CEP152, GABRA4, KIF13A, ZNF204P, HAUS6, ZNF614, ZNF23, ZSCAN32, PITPNB, KCNJ10, NUP62CL, GABPA, REPS2,
ZNF208, ERMAP, HMGN1, HS3ST3B1, NAP1L2, HEXA-AS1, DNAJA1, ZNF442, ZFP69B, MANBA, LINC00115, P2RY1, CTAGE11P, KLF8, SMAD9, VPS50, MGAT4C, TSHR, KCNV2, KIF4A, OR2B6, ZNF280D, TCP10L3, REST, THAP9,
SCUBE3, MAGEA11, TAF7L, ZNF180, APOF, HCN4, DCAF17, STAM2, TPTE, TEX15, NEU3, NEK1, STAG3L4, MORC3, MORF4L2, MID2, SUV39H2, DDX5, TLL1, PUM2, CEP55, MUC7, MTMR8, CABIN1, RFNG,
AQR, LCOR, RBM4B, SKIL, FOXE1, H1-5, RGS4, DIAPH3, TOPORS, LPA, ZNF529, SSX2IP, ZNF780B, ZNF223, B3GALT1, DENND4A, PHOX2A, CPSF7, CMKLR2, G6PC1, TTLL7, GDI2, SOX30, FAM234B, HSD17B4,
MAGEA4, PCMTD2, ADAMTS20, PAN2, ZFX, EPHA5, TAF1B, SLC12A6, CDY1, SYCE1L, MTREX, NUP214, ASB8, AZGP1P1, HBS1L, ALDH5A1, EDDM3A, IFNA2, SBNO1, KRTAP4-7, MTHFD2L, ZNF518A, GTF2H2B, DIO1, RFPL1,
DAZL, PWAR5, TNP2, SIRPG, SETMAR, BRCA2, PCYT1B, ARNT2, LINC00474, VENTXP1, APOC1, PDE12, CYP2B6, POLR3F, HTN3, RBM5, UTP6, POU2F3, PPBPP2, FAM135A, THUMPD1, IL13RA2, CSAD, SIGLEC1, ATP6V1E1,
CNGA1, PAX4, ATAD5, MAP3K7CL, ANO1, ZNF484, ADAM22, PIN4, CCDC121, HNRNPA3P1, UFC1, ZNF287, MARS1, MARF1, ZNF682, PLK4, H2BC17, KIF15, GNE, PARP11, DENND1B, TRIM45, ZNF407, BANP, TUG1,
KIF23, PRPF3, PPEF2, KRTAP9-9, GPSM3, BLM, TULP2, FBXO4, SBSPON, COL19A1, TBX5, ZNF750, ATF7IP, ZNF141, PROZ, DMP1, PDGFC, SEMG2, CPEB3, SON, FAM186A, CTLA4, PGK1, TRPC5, DSP,
ALG13, ZNF83, TKTL1, OPRM1, PHF14, EPB41L5, PPWD1, FCN2, NUP50, ZNF280B, CDON, KIAA0408, GTPBP10, NXT2, ACKR5, KCNV1, DHX16, KNL1, TRIM52, POLR1HASP, EPHX2, PDE6C, CASD1, PIAS1, EHHADH,
ATP8B4, ZNF638, GSAP, CLCA3P, ALDH8A1, MAGEA10, RNF17, FAM169A, SP140L, GREM1, SORCS3, MBL2, DNAJC28, USH2A, MAGEB1, HTN1, PLEKHA8P1, MAGEA8, TCN2, FCF1, ZFP2, DNASE2B, PRDM13, SEMA3E, C22orf46P,
MORF4L1, SLC8A1, MMP27, HSD17B6, FAF2, NCOR1, DEK, BTG4, PTPRZ1, SLC4A10, NAGK, LRIG2, GIT2, SMC6, NSUN6, TRPS1, CDC5L, ZNF80, ST8SIA3, EIF3L, NAIP, RAB6A, ZNF549, AFAP1, ARGLU1,
TRA2B, ZNF254, AKR1D1, DHFRP3, MINPP1, UTF1, PNISR, SCN8A, SAGE1, CGGBP1, MAGEC3, ITIH4, GPATCH2L, DGKB, CEP295, RPL6, MAPK1, MED21, BUB3, ZBTB6, EIF5A2, PTTG2, GPRASP3, ATXN10, CYP4A11,
EPB41L4A, H4C7, DDX3X, NIF3L1, DRG1, SCN9A, MTMR7, ZNF84, ADH6, DPY19L2P2, TENM1, FBXL7, CRYBA1, LRRC8B, CYP2C8, RYR3, GRM7, ZKSCAN4, ASB7, AGBL3, NUBP1, DPEP2, BLTP3B, IFNA16, POLR3B,
CD59, SMARCA2, ZFP30, RIT2, ZBED8, MMP20, IL17A, PMCHL1, PLPPR1

Decreased expression (417):
BTN2A3P MAP1LC3C KANK3 MOSPD3 KCNIP2 MRPL12 PLLP OR10H1 NSMF KCNQ1DN CLSTN3 GIT1 BIN1 RDH8 PCYT2 PTGES2 NFKBIA SLC12A4 APC2 HNF4A CORT TSR3 GAMT AGPAT2 TPPP
PRMT7 ATP5MC1 PLCH2 CYP2W1 ZNF768 MATN1 MYO15A TWF2 TP53TG5 CLDN3 ACTB GIPC1 PEAK1 ITPKC GPR37L1 DSPP POLL HCFC1R1 CPTP EXD3 FASTKD4 DAPK3 CCDC85B UBE2S AGAP2
POM121 PDLIM2 IL22 RASSF7 IHH CLDN9 RBM17 CHRNG ABCG4 EPN1 PSMD13 FAM182A PDZD7 KCNA10 NPR1 OXT SSNA1 CHRNA2 APOBEC3F REM1 GLP1R SLC39A1 THEM6 PKLR PAX2
CSF3 ADRA2C DHRS11 SASH1 ISOC2 KIF1C PAOX IGF2-AS AGER MPI KCNQ3 ADGRB1 MYBPC3 HRH2 GUCA1B BCORL1 NOP14-AS1 MYL3 CHRNA10 TMEM160 CHRNB2 RFX2 METRN LILRB3 ASRGL1
MKRN3 POMT2 CYTH3 KCTD17 SPAG8 UNC93B1 OSGIN1 TCAP IQCC PEX16 TUBA4B ZDHHC24 NFKBIL1 STX11 HS1BP3 CAMK1 MAP4 SLC35C1 CHST12 MADCAM1 APOA4 NECAB3 MVD PADI1 CUEDC2
RNLS CLBA1 IBA57 DVL1 UBTD1 RNF126 GNL1 TNFRSF10C CAVIN2 RNF126P1 PPP4C CCDC28B LAMC2 TJP3 ERCC2 PRSS22 PDGFB B4GALT2 PKP3 CSNK1G2 TMPRSS5 EEF1AKMT2 B4GALT7 EVX1 AURKAIP1
SPIDR EDN1 CES1P1 CCT7 DKKL1 SPEF1 LIPE SEMA3B TRMT61A VRTN KIFC3 PDE9A LAMB3 HRAS WNT2 CLDN5 PHF7 CLCF1 PRMT1 SLC6A11 CDH15 LMTK1 DYRK1B TCF15 OVOL1
OLA1 PRKCZ HNF1B HEG1 EPHA4 SIK2 GPX3 NECTIN2 RCC1 TMSB4Y MGAT3 ARPC1B NAT9 NOVA2 GP1BB B3GNT4 PCDHB12 FMO2 SLC37A1 ZNF358 TRPC2 DOK4 NDUFS7 GRAP2 INS
SLC38A12 TRIP10 KRT3 GHSR ITGB3 P3H3 LRRC20 ANKRD2 ACP2 TUBA8 PCBP3 ESRRA BRMS1 CORO1B CACNG5 ATP7B ENDOG SAMD14 PIGZ SRI HKDC1 KCNH4 RHOC WDR4 HOXB3
PRPF31 LILRA3 TNFRSF14 CACNA1G POFUT1 IGSF9B RIPK4 RABAC1 POLD2 FGF17 FOXJ1 ZDHHC14 LSM7 PLPPR3 CENPB BATF3 MATK TICAM1 RIN1 ARPC5L BCL2L1 PTCRA YBX2 THTPA KCNK10
RRAS AAMP TBX19 PTGS1 ITPA DNAH3 RGS6 RAB35 ARL4D ANKRD53 NDUFV1 ZMYND10 LMX1B PICK1 NFAT5 MPZL1 CDK18 OR1D2 FNDC4 SIT1 LDHC TUBA4A GET1 CDC42EP2 CD151
ZNF428 MORN1 FAM131A MBOAT2 SLC67A1 CNPY4 PCDHB13 ELAVL3 ZNF787 SCNN1A NOS2 ATP13A2 SEMA6B HPS1 GPR137 ZFTRAF1 PCDHB6 UBOX5 RABL6 ATP10A MC1R SFTPC CRYGD NNMT CCDC9
STUB1 ITGA2B ASB6 AKAP4 RND1 RPS6KB2 PTGIR ZNF593 INO80B IQSEC3 STK11 CALHM2 PHKG2 PLIN3 IL3RA HTR3A BARX2 FAM107A GLI1 EGLN2 FGF6 MAP2K2 FZR1 CD79B PHLDB1
PTDSS2 GTF3C5 PNMA3 AVPI1 CD1C BIK RPS6KA1 NAA10 SLC52A2 EEF1A2 CDH22 CCL2 GJB1 DDX54 PNPLA3 OR2H1 R3HCC1 APEH FAM174C HDAC11 TMEM62 EMD FARSA JUN PCDH1
ADCK2 LRRC41 PLD2 ABCA2 BICDL1 ATP5F1D SLC52A1 NCR2 AGPAT4 TMEM222 BLTP2 SPATA2L GALNT2 KCNF1 DNAAF11 GFER GEMIN7 DMTN ST14 LILRA4 SLC28A1 CAV3 MXRA7 USP19 C8orf44
IMPDH2 PSEN2 MIR124-1HG TOP6BL TMEM259 ROM1 IFT54 CEBPE RASA3 ESPN OBSCN DUS1L CSF1 HIVEP2 CALML4 BBC3 ZNF205 CTIF CCND3 KIF3A HUNK THEMIS2 MRPS12 KIR2DL1 DENND3
DNAH7 DES SRPX2 NDST1 GSDMD ALS2CL ARF5 ERF OXCT2 TFPT MBL1P FLT4 UGCG PALM WSCD1 MIIP CAMLG
